N-Nitrosopyrrolidine
Homo sapiens, Enrichr library LINCS L1000 Chem Pert Consensus Sigs

Set type: genes differentially expressed after treatment with a drug or compound
Resource: https://maayanlab.cloud/sigcom-lincs/#/Download

Up-regulated or higher (242):
ADAMTS1, AK2, AKAP12, ALOX15B, AP1S2, APEX1, ARHGAP29, ARHGEF10, ARMCX2, ATP5MC2, AUTS2, BCHE, BCL2A1, BEX1, BPHL, BST2, C1QB, CACYBP, CAV2, CBR3, CCDC28B, CCL17, CCL5, CD59, CD69,
CDC42, CDH2, CDK14, CGA, CITED2, CKS2, CLIC1, CMPK1, CNDP2, COA1, COL4A5, COMMD3, CSGALNACT1, CX3CR1, CXCL10, CXCL11, CXCL9, CYB5A, CYP4B1, DACH1, DAD1, DCBLD2, DDX60, DEGS1, DLX2,
DOK5, DPH5, DRC9, DSC1, DUSP3, EEF1E1, EFNB2, EIF1AX, EIF5, EPHA3, ERBB4, ESR1, F2R, F8, FAM50B, FCGR3B, FGF2, FLG, FLRT3, FOLR1, FOXC1, G3BP1, GBA3, GBP1, GDI2,
GGCT, GLRB, GMDS, GPX1, GRAMD1C, GSTZ1, GYPC, GZMA, HAL, HAMP, HERC6, HLA-DQB2, HMG20B, HMGN4, HNRNPH3, HOMER3, HPGD, ID3, ID4, IDI1, IFI44L, IFIH1, IFIT1, IGBP1, IPO7,
IRX5, ISG15, ISG20, ITGAE, ITGBL1, KAZN, KCNN2, KDM6A, KHDRBS3, KRT1, KRT10, KRT17, KRT2, LCE2B, LCP2, LMO4, LPAR2, LSM2, LSM5, LTBP1, LYPD1, LYPLA1, LYRM4, MAMLD1, MAOB,
MAP1B, MAPK13, MAPKAPK3, MATN2, MNDA, MRPS16, MT1F, MT1G, NAV2, NEBL, NEDD8, NELL1, NIP7, NLGN1, NR3C1, NRIP3, NRN1, NSA2, NVL, NXT2, OXA1L, OXTR, PAK1IP1, PBK, PECR,
PENK, PGK1, PHB2, PITPNC1, PLAT, PLEKHF2, PLEKHJ1, PLGRKT, POLR3K, PPBP, PRPS1, PRSS21, PSMA6, PSMB5, PSMB8, PSMC6, PSMD10, PSPH, PTGES, PTN, PUDP, PUF60, RAB13, RADX, RANBP6,
RAP2A, RBMX, RCHY1, RDX, REEP1, RGS1, RGS13, RLN2, RPL36, RPS5, RWDD2A, SAC3D1, SAP30, SCGB2A2, SCUBE2, SCYL3, SDHAF3, SESN1, SIRT3, SLC1A1, SLC25A14, SLCO4C1, SLITRK5, SMS, SNX11,
SORBS3, SOSTDC1, SPINK5, SPRY2, SRGN, STAG3, TAGLN2, TBC1D4, TCEAL1, TCEAL9, TEAD1, TEX30, TIPRL, TLR2, TMEM160, TMEM45A, TNFRSF12A, TOX3, TPBG, TPSAB1, TPSB2, TRAF4, TRAPPC3, TSC22D3, TSPAN12,
TUBB2B, TXNDC9, TYROBP, TYRP1, UBE2E3, USP18, VAMP8, VWA5A, WDTC1, WWTR1, YME1L1, YTHDF2, ZBTB38, ZDHHC4, ZNF302, ZNF32, ZNF593

Down-regulated or lower (246):
A1CF, ABCA8, ABCC1, ABCC5, ACAA1, ACKR3, ACSL1, ACTB, ADAM28, ADH1B, ADM, ADO, AGR2, AKR1B10, AKR1C1, AKR1C2, AKR1C3, AKT1, ALDH1A1, ALDH1A2, ALDH3A1, ANGPT1, ANPEP, ANXA4, AOX1,
APOB, AREG, ARHGAP17, ARHGEF40, ASPN, ASS1, ATP2A3, ATP6V1D, BHMT2, C3, CALB1, CASP10, CASP7, CCP110, CD302, CD36, CD55, CD99, CDC20, CEACAM5, CEACAM6, CEBPB, CES1, CHGB, CHN1,
CHST2, CLDN10, CLEC3B, COL10A1, COL11A1, COL5A2, COL6A1, COL6A2, CPT1A, CRIP1, CRISPLD2, CXCL2, CXCL8, CYB5R3, DDX3Y, DEFB1, DIPK1A, DKK1, DLD, DNTT, DROSHA, DSG3, DUOX2, DUSP5, EEF1A2,
EIF1AY, EIF4G1, ENPP2, EPHB3, F3, F5, FABP4, FASN, FBLN2, FBXL12, FGB, FGFBP1, FGFR3, FH, FKBP11, FNBP1, FOXO1, G0S2, G6PD, GABARAPL1, GABRE, GCLC, GCNT3, GLIPR1, GLUD1,
GLUD2, GNAS, GPX2, GPX3, GREB1, GREM1, GSE1, GSR, GSTA1, GUCY1A1, HERPUD1, HK2, HOXB2, IDH2, IFNGR1, IGFBP2, IGFBP5, IKZF1, INAVA, ITGB1BP1, ITM2C, KANK2, KDM5D, KLF2, KLF4,
KRT13, KRT19, KYNU, LAMA5, LAMB1, LCN2, LGALS3BP, LPCAT4, LPIN1, LRRFIP1, LSS, MAGEA3, MAGEA6, MAN2A1, MAP7, MAPK6, MBOAT2, MCOLN1, MDK, MEOX2, MFAP5, MFGE8, MMD, MMP11, MN1,
MNT, MSMB, MTMR11, MUC5B, MYH10, NCOR2, NFATC4, NHERF1, NOTCH1, NUSAP1, NUTF2, OLFM4, OLFML2A, ORM1, P4HTM, PALLD, PCK1, PCOLCE, PEG3, PER2, PHF20L1, PHLDA1, PIM1, PLA2G2A, PLPP1,
PLSCR3, PNMA1, PROM1, PSCA, PTGER4, PTGIS, RAB40B, RARRES2, RBMS1, RBP4, RBPMS, RCAN2, RCOR1, REG3A, RGS5, RHCG, RNF144A, RPS4Y1, RRM2, RUNX3, S100A10, S100P, SC5D, SCPEP1, SDC1,
SEC62, SECISBP2L, SELL, SERPINA1, SERPINE2, SFRP1, SH2B3, SH3TC1, SIDT2, SIRPA, SLC19A2, SLC20A1, SLC2A1, SNCA, SP140L, SPINK1, SPP1, SPRR3, SQLE, SRPK2, SUB1, SUPV3L1, SVEP1, TCF4, TCN1,
TF, TFF1, TGFBI, THBS2, TIAM1, TIPARP, TMEM255A, TP53I3, TPD52L1, TSPAN7, TXNRD1, TYMS, UGDH, VCAN, VDAC1, WASHC4, WNK1, ZFP36L2, ZMYM2, ZNF512B, ZNF586
